Organism: Homo sapiens
Source: Enrichr library LINCS L1000 Chem Pert
Set type: genes differentially expressed after treatment with a drug or compound
Resource: https://clue.io/

Up-regulated or higher (127):
ABHD4, ADIPOR2, ADM, AKR1C1, AKR1C2, ALDOC, ANO10, ARL4C, ATP6V0D1, BEX3, BNIP3L, CACNA2D2, CADM1, CCDC92, CDK17, CDKN1A, CDKN1C, CEMIP2, CLU, COL4A5, CPB1, CTSB, CTSV, CYFIP2, CYP51A1,
DAPK1, DHCR7, DNAJC6, EML1, ENO2, EPAS1, EZR, FAM117A, FAM50A, FBXO2, FDFT1, FGFR3, FKBP1B, FOXO3, FTH1, FUCA1, G6PD, GABARAPL1, GMPR, GNAI2, GOLGA8H, GPNMB, GSTP1, H1-2, H2AC6,
H2BC21, H2BC4, H2BC5, H2BC8, HECA, HLA-B, HLA-DQA1, HLA-E, HLA-G, HMGCR, HMGCS1, IDI1, IDS, IFI27, IFITM1, IGFBP3, INSIG1, JAK1, JUN, KDM3A, KIF2C, LDLR, LGALS3, LSS, LUC7L3,
MAGED2, MAN1A1, MAPK1IP1L, MIR22HG, MSMO1, MT1E, MT1F, MT1G, MT1H, MT1HL1, MT1X, MTSS1, NEU1, NPC2, OSBPL10, PCYOX1, PIK3R3, PINK1, PLK2, PLOD2, PRAF2, PRKCQ, PSAP, QPRT, RBP1,
REEP1, RNASE1, RRAGC, SAT1, SC5D, SCD, SCG5, SERINC5, SH3BGRL, SKAP2, SLC2A3, SLC7A7, SPTSSA, SQLE, SQSTM1, STOM, STX7, STXBP1, TAX1BP3, TIPARP, TJP2, TLE1, TMEM47, TNFRSF21, VWA5A,
WSB1, YPEL5

Down-regulated or lower (131):
ABCE1 ADGRG1 AHCY AKAP1 ALDH1A3 APOD AZGP1 BANF1 BDH1 C1QBP CANT1 CCNA2 CCND1 CDC25A CDC45 CEACAM1 CHPT1 COL8A2 COMT CXCL14 DCTD DDAH1 DPH2 DUT EFS
EGFR EIF5A EMP1 ENOPH1 ETV1 F12 FANCI FEN1 FKBP11 FOLH1 GABRP GINS2 GLB1L2 GUCY1A1 HLA-DQB1 HOXA10 HOXC6 HSPE1 ICAM3 IFRD2 IGFBP7 KCNN4 KLK2 KLK3 KRT23
KRT7 LMNB1 MAD2L1 MAPK13 MBP MCM10 MCM2 MCM3 MCM5 MCM6 MTHFD1 MYB MYBPC1 MYC NCAPD3 NFIB NIBAN1 NME1 NME4 NREP NUP85 NUPR1 OGFRL1 PAK1IP1 PCLAF
PDE4B PDSS1 PEG3 PFAS PIP PLAC8 PLPP2 POLE2 PRDX3 PYCR1 RAD51C RFC3 RRM2 RRS1 SEH1L SEPHS1 SIGMAR1 SKP2 SLC38A1 SLC43A3 SLC5A6 SLC7A1 SLCO4A1 SORBS2 SORD
SOX11 SOX9 SPDEF SPON2 SPRY2 SRSF6 STAP2 STEAP1 SYNM TARP TLCD3A TM4SF1 TMEM109 TMEM97 TOM1L1 TRIM14 TRIP13 TSC22D3 TSEN2 TSPAN4 TSPAN8 TSPO TTLL12 TYMS UAP1
UBE2C UCHL5 UCK2 VCAN ZBTB18 ZDHHC6

Gene list: LJP006 LNCAP 24H-BI-2536-10
